Gene list: Map2k3 OE mouse GSE3530 sample 2709
Species: Mus musculus
Database: Enrichr library Gene Perturbations from GEO
Study: GSE3530
Set type: genes differentially expressed after knockdown, knockout, mutation or overexpression of the named gene
Resource: http://www.ncbi.nlm.nih.gov/geo/

Up-regulated or higher (329):
Ahnak2 Rnf115 Amfr Hspb6 Thbs1 Lgals1 LOC630855 Rhoc Vcp Thbs4 Serpinb6a Nckap1 Gstm2 Palld Inppl1 Hspa1b Tcp1 Lars1 Wdr1 Fxyd1 Pdlim5 Morf4l2 Myl1 Rpl12 Ybx3
Rps27a Abca8a Postn Rrad Plpp3 Psma5 Mxra8 Rps28 Acta1 Serpinf1 Myo18a Rps5 Col1a2 Rpl22 Msn Lad1 Bicc1 Cox19 Slc6a8 Golga4 Txnip Hint1 Serping1 Pcolce Tacc2
Cryab Pde4dip Rps26 Cited2 Prune2 Rps7 Mtus1 App Resf1 Gask1b Bag3 Krt18 Tnfrsf12a Col4a1 Glul 2310022B05Rik Ccn2 Nfe2l1 Chmp1b Fam162a Gyg1 Jup Map1lc3a Rpl10 Tuba1a
Cpe Ldb3 Rplp0 Rhoa Col6a2 Cygb Cyb5r3 Itgb5 Ipo5 Gdi2 P4hb Grk5 Rpl32 Pon2 Sh3bgr Pmm1 Arpc3 Akr1a1 Nsfl1c Esd Ankrd1 Tspan3 Gabarapl1 Clu Gja1
Otud1 Pygb Serpinh1 Micu2 Casq1 Rbp1 Srsf5 Aox1 Hsp90ab1 Prkar1a Serpinb1a Gpi1 Meox1 Myh7 Sparc Gpx3 Vim Ubc Ubxn1 Tgm2 Lclat1 Dsp Hbegf Dynll1 Psmd8
Pmp22 Lrrc2 Gabarap Gsta4 Nrap GM19420 Mfap5 Fhl1 F2r Malat1 Cilp Mgp Cystm1 Hexa Maoa Myh10 Sqstm1 Mrfap1 Esr1 Spcs3 Cat Col3a1 Serpinb6b Rpl3 Cd34
Gm2223 Jpt1 Pam Eif3a Cct2 Synpo2l Nppa Hspa8 Psma4 Gm13363 Lamp1 Lum Fgl2 Emp1 Cap2 Gm12481 Popdc3 Rps11 Gpam Usp47 Hspb1 Des Slain2 Col5a2 Ddx3x
Slc38a2 Comt Clic5 Rpl35 Nexn Klhl41 Prkab2 Myh6 1110002E22Rik Gsto1 Pkd2 Plet1os Pkp2 Col1a1 Anxa5 Nmrk2 Me1 Npm1 Bambi Igfbp5 Igfbp7 Ndrg2 Bnip3 Lamp2 Atxn10
Col8a1 Acot9 Gm6788 Smpx Bhlhe40 Wfs1 Kcnj14 Actb Col15a1 Gm13889 Svil Tmem144 Kpna2 Hnrnpa3 H3f3b Usp13 Lmod2 Rpl4 Eif4a1 Mmp2 Hspb7 Atp1b1 Mknk2 Atp6ap1 Naa50
Dync1li2 Gga2 Ciao2b Tuba1b Wnk1 Eef1b2 Fat1 Slc35f5 Nppb BC094435 Star Csrp3 Bag2 Usp28 Serinc1 LHFP Map3k20 Prnp Cst3 Actn2 Xirp1 Calu Dcn Ltbp4 Eif2s3x
Pdk4 Ppia Cfl2 Capns1 Serpine1 Bgn Rpl18a Shisa3 Pcbp1 Park7 Slmap Kif5b Ccdc80 Myl12a Rplp1 Sparcl1 Rcan1 Atosb Dipk2a Psenen Eef1a1 Vcl Myot Tbca Ctnna1
Kpna3 Ctsl Gpx1 Col4a2 Hsp90aa1 Pakap Tax1bp3 Cdh2 H1f2 Lmcd1 Serpine2 Dnaja4 Pcyox1 Ddb1 Ipo4 Itgb1 Pabpc4 Rasl11b Gm10269 Fstl1 Dazap2 Dap Sprr1a Sem1 Myom1
S100a11 Adam9 Gsta1 Gm11847 Hspb2 Ehd4 Egr1 Flnc Rab11fip5 Ctsd Ankrd23 Neat1 Raph1 Ppp1r3c Serf2 Col6a1 Rtn4 Sorbs2 Enah Picalm Pgm5 Tspo Pabpc1 Synpo2 Tnip1
Arl6ip5 Nedd4 Ndrg4 Abra

Down-regulated or lower (271):
6720475J19Rik, Abcc9, Abracl, Acaa2, Acadl, Acadm, Acads, Acadvl, Acat1, Aco2, Acot13, Acss1, Actc1, Adgrf5, Akr1b1, Aldh6a1, Amd1, Ano10, Apbb1, Apoo, Aqp1, Art3, Asb10, Asb11, Asb2,
Atp5f1a, Atp5f1b, Atp5f1c, Atp5f1d, Atp5f1e, Atp5mc1, Atp5mc3, Atp5me, Atp5mf, Atp5mj, Atp5mk, Atp5pb, Atp5pd, Atp5pf, Atp5po, B2m, Bckdhb, Bsg, C3, Ca14, Cav1, Cavin2, Ccng1, Cd74, Ces1d,
Chchd10, Chchd2, Cish, Ckm, Ckmt2, Cluh, Cmya5, Coq7, Coq9, Cox4i1, Cox5a, Cox5b, Cox6a2, Cox6b1, Cox6c, Cox7a1, Cox7a2, Cox8b, Coxfa4, Cpeb3, Cpt2, Crip2, Cs, Cyc1, Dbp,
Ddit4, Decr1, Depp1, Dgat2, Dhrs11, Dhrs7c, Dmpk, Dnajc15, Doc2g, Ech1, Echs1, Eci1, Eci2, Efnb3, Egln1, Eno3, Etfa, Etfb, Etfdh, Fabp4, Fam174b, Fblim1, Fh1, Fhl2, Fmc1,
Fndc5, Fsd2, Fth1, Gatd3a, Glrx5, Cycs, Gm10221, Gm10293, Gm13430, Gm3150, Gm4076, Gm4354, Gm5526, Gm6402, Gm8225, Gmnn, Got1, Gpihbp1, Gstk1, H2-Eb1, H2-L, Hadh, Hadha, Hadhb, Hba-a2,
Hbb-b1, Hcfc1r1, Herpud1, Hhatl, Hibadh, Hjv, Hopx, Hrc, Hspa5, Hspd1, Idh2, Idh3g, Ifi211, Iscu, Bri3, Ivd, Ldhb, LOC100505088, Lpl, Ly6c1, Macrod1, Maob, Mb, Mdh2, Mgst3,
Micos10, Mid1ip1, Mlf1, Morf4l1-ps1, Mov10l1, Mpc2, Mrpl28, Mrpl39, Psap, Mtfp1, Myl2, Myl3, Myl7, Mylk4, Myom2, Myzap, Ndufa1, Ndufa10, Ndufa11, Ndufa12, Ndufa13, Ndufa2, Ndufa3, Ndufa5, Ndufa6,
Ndufa7, Ndufa8, Ndufa9, Ndufab1, Ndufb10, Ndufb11, Ndufb2, Ndufb4, Ndufb7, Ndufb8, Ndufb9, Ndufc1, Ndufs1, Ndufs2, Ndufs3, Ndufs5, Ndufs6, Ndufs7, Ndufs8, Ndufv1, Ndufv2, Ndufv3, Nme2, Nnt, Nudt8,
Oaz1, Oxct1, Pah, Pdhb, Pdk2, Pfkm, Pgam2, Phyh, Pink1, Pkm, Plin3, Plin5, Rbp7, Ppara, Ppm1k, Pptc7, Prdx5, Psme1, Ptgds, Pxmp2, Pygm, Rap1gap2, Rcan2, Reep5, Retreg1,
Rgs5, Rhob, Rpl3l, Rps14, Rps2, Rtl8a, Cd36, Sdha, Sdhb, Sdhc, Sdhd, Selenbp1, Slc25a11, Slc25a20, Slc25a3, Slc25a34, Slc25a4, Sod2, Sord, Srl, Stard7, Sucla2, Suclg1, Tcap, Tecr,
Timp3, Tle5, Tma7, Tmem205, Tmx1, Tnnc1, Tnni3, Tsc22d1, Ttll1, Tuba4a, Uba52, Uqcr11, Uqcrb, Uqcrc1, Uqcrc2, Uqcrfs1, Vdac1, Vdac3, Vegfb, Yipf7, Zbtb16
